Pathway: TNFa
Organism: Homo sapiens
Source: PROGENy, expression response to pathway perturbation

Most responsive genes, best first:
1. Up: TNFAIP3, IFNAR2, CSF2, NFKBIE, EFNA1, RELB, CXCL8, ICAM1, CXCL5, LTB, IL32, TLR2, TNFAIP2, NFKBIA, BCL2A1, INHBA, IL36G, SERPINA3, PLAU, CCL20, SLC2A6, MRGPRX3, NINJ1, CXCL3, BIRC3, IFNGR2, TCIM, BID, CSF3, NFKB1, CXCL2, DRAM1, PPP4R4, CD83, IKBKE, CLDN1, C1QTNF1, IRF1, NKX3-1, TRIM47, CXCL6, TNIP1, MMP12, BMP2, CFB, CCL2, TICAM1, CTHRC1, IL6, NFKB2, SOD2, MMP9, RHCG, TIFA, MMP10, TAPBP, IGFL1, B4GALT1, DTX2, TNIP2, PTX3, CYLD, EDN1, TMEM217, RIPK2, SDC4, USP43, RND1, BDKRB1, BIRC2, CTSS, MMP13, ETS1, APBA3, TYMP, NECAP2, C11orf96, ANKLE2, WTAP, TRAF1, SQOR, UBE2Z, CXCL1, KRT6B, CLUHP3, CFLAR, SRGN, GPR176, C3, TNFAIP1, SLC41A2, PDPN, IL1RN, AKR1B1, GSAP, UXS1, RHBDL2, NFKBIB, IL15, STAT5A, SQSTM1, IRAK2, TYK2, IFNGR1, VCAM1, CD82, OLR1, SUSD6, SLC12A7, BMAL2, CREB3, CD47, TNFAIP8, BPGM, MAP3K8, TNF, EHD1, HLA-F, VNN1, CANT1, GBP3, IRGQ, IL1R2, TNC, ANKRD33B, MSC, IL13RA2, PANX1, KYNU, TPST1, GCH1, JUNB, TAP1, PARP12, DAXX, PLA2G4C, GATA6, STAP2, S100A7, TNFRSF9, LIF, ICOSLG, SERPINB4, N4BP1, TNFSF15, CSF1, PSMB9, EFNB1, SELE, SLC25A37, FGF5, SLC8B1, CHST2, SLC28A3, NIPAL4, BTN2A2, AMPD3, RARRES1, TMEM51, PDGFB, NOCT, LAYN, CD70, SELENOM, C10orf55, TRAF3, KMO, RCAN1, B2M, SYNGR3, SLC31A2, IL17C, DUSP16, TNFRSF11B, SLC7A2, ERAP1, CEBPD, TP53BP2, IL6ST, S100A3, ELOVL7, MMP3, NMES1, TMEM52B, RNF207, IL1B, TMEM132A, IL7R, DAPP1, TNFAIP6, LRRC49, CHMP4B, BTN2A1, IRF2, CNTNAP1, PRDM1, HLA-G, IRAK3, IL1A, MYO10, RFX5, TTMP, S100A12, RIPOR1, KLF9, PIK3CD, PPARD, PTGFR, OPTN, INAVA, NEDD9, GPR68, CLIC4, NFKBIZ, COL27A1, SDCBP, NOD2, MAST4, MREG, FUT2, PSME1, BDKRB2, MYOCD, PDCD5, ZNF697, HMGN2P46, GORAB, STYK1, LHFPL6, PPP1R15A, RHBDF2, RBMS1, QPCT, CCDC9B, RELA, TRAF2, ZXDA, IL18R1, RNF19B, SNAPC4, RRAD, SERPINB8, PLAUR, CCL5, B3GNT5, SIX5, FADS3, NFE2L3, PGLYRP4, FKBP2, CTSC, SLC9A8, LAMB3, STX11, HINT3, CDKN2B, HIVEP1, FILIP1L, LGALSL, RND3, C2CD4A, WNT5A, TAGLN2, PTAFR, GBP2, ITGAV, TNFRSF10B, CX3CL1, PIM3, STARD5, LACTB, WWC1, CLIP2, PI3, REL, HLA-B, HBEGF, CXCL11, NCOA7, ZC3H12C, SLCO3A1, MAFF, MEOX1, RAB24, KLF6, POU5F1B, NRCAM, SBNO2, IFIH1, ZBTB46, HRH1, ROBO1, TAPBPL, SIX6, PMAIP1, PPP1R18, ANO9, EMP3, RAB32, MICB, VPS37C, GBP1, ASS1, MT1M, EVA1B, SERPINB2, VEGFC, STEAP4, TLNRD1, IFNAR1, SLC39A14, GNA15, HLA-C, NUP153, DNER, RAB3IP, ADPRH, HCAR3, PDCD1LG2, TFPI2, CDYL, FGD6, TSLP, PGM3, PDZK1IP1, HCP5, SGPP2, CCDC24, CDV3, S100A9, TNIP3, KDM6B, MSANTD3, FMNL3, ALOX5AP, MYO1B, DNAJB9, PML, MARK1, DUSP3, ILK, ELF3, LAMC2, HIVEP2, ABCA5, PPP3CC, ZNF267, PLEKHF1, CXCL10, IL20, IL15RA, SPIDR, HDGF, ABR, G0S2, PSMB10, ITSN2, TRAF4, APLF, CSTB, SELENOK, LBP, CXCL16, LINC01465, FLT3LG, CDC42EP2, PGLYRP2, GRAMD2B, RIGI, SLC11A2, PCDH12, MTSS1, ETV6, FEZ1, CYTH1, ERN1, KLHL5, ROBO4, GSTO1, ERAP2, PIEZO1, CD34, NUAK2, ENTPD7, CCDC102A, TRIM16, TAF13, LYN, IL4I1, SMURF2, ZNF140, PSMB8, ZC3H7B, GJD3, CD44, ACTL7B, PTPRK, SLAMF8
2. Down: NR2F2, BMP4, ISL1, IRS1, POLG2, CAVIN2, PRAG1, CCDC8, THAP11, THAP10, PRICKLE1, MTARC1, PNMA8A, DLEU1, FAM8A1, ZHX3, PLA2G12A, CCDC51, PALMD, MTERF2, RHOBTB2, ITM2A, PPL, PAK6, LUC7L3, TP53AIP1, ADAMTSL4, AVPI1, CEBPA, TEX2, JADE1, CAPNS2, CDKN2C, FAT2, PPP2R5A, PANK1, CTNNBIP1, AFG3L2, SLC27A3, FBXO17, L3MBTL3, PTCD3, DBT, B4GAT1, PEX19, ALDH3A2, ASIC1, NFATC3, GNAI1, DIS3L, GSTA4, MAPKAPK5-AS1, PECR, INTS8, SCP2, SOX12, ZBTB18, NFIA, ABHD10, ARHGEF26, UPK1B, NDUFB5, BAG4, ORMDL1, HADH, FOXQ1, TOMM20, ZNF589, FAN1, SSX2IP, ZHX1, PTPN4, TXNDC16, KIAA1958, PDP2, GPD1L, ZNF398, FBXO9, TTC28, NDUFC1, PIK3C2B, CIDEA, RWDD3, UBR5, ADH7, PLEKHH1, BTBD3, XPA, ANKMY2, THYN1, POMGNT2, FGF9, NUDT6, RNF8, LGALS16, HLTF, LRATD1, ALDH4A1, NAA16, SDHAF1, SLC25A38, ANP32A